# CPC018 NPC 24H-fenoldopam hydrochloride-10.0

Organism: Homo sapiens
Source: Enrichr library LINCS L1000 Chem Pert
Set type: genes differentially expressed after treatment with a drug or compound
Resource: https://clue.io/

Up-regulated or higher (56):
- WNT7A (Wnt family member 7A)
- CALM1 (calmodulin 1)
- NPR2 (natriuretic peptide receptor 2)
- DOCK9 (dedicator of cytokinesis 9)
- BCLAF1 (BCL2 associated transcription factor 1)
- NPRL2 (NPR2 like, GATOR1 complex subunit)
- NR3C2 (nuclear receptor subfamily 3 group C member 2)
- OXA1L (OXA1L mitochondrial inner membrane insertase)
- KAZALD1 (Kazal type serine peptidase inhibitor domain 1)
- DPY19L1 (dpy-19 like C-mannosyltransferase 1)
- CD164 (CD164 molecule)
- SMARCC1 (SWI/SNF related BAF chromatin remodeling complex subunit C1)
- SEC22B (SEC22 homolog B, vesicle trafficking protein)
- LOC145678
- CDK16 (cyclin dependent kinase 16)
- EYA2 (EYA transcriptional coactivator and phosphatase 2)
- EFCAB11 (EF-hand calcium binding domain 11)
- G6PC2 (glucose-6-phosphatase catalytic subunit 2)
- CCND3 (cyclin D3)
- ELAVL1 (ELAV like RNA binding protein 1)
- KBTBD2 (kelch repeat and BTB domain containing 2)
- EDA2R (ectodysplasin A2 receptor)
- ALG13 (ALG13 UDP-N-acetylglucosaminyltransferase subunit)
- EPAS1 (endothelial PAS domain protein 1)
- APOOL (apolipoprotein O like)
- HERC6 (HECT and RLD domain containing E3 ubiquitin protein ligase family member 6)
- CLCNKB (chloride voltage-gated channel Kb)
- EIF1AX (eukaryotic translation initiation factor 1A X-linked)
- NUDT7 (nudix hydrolase 7)
- RPA1 (replication protein A1)
- CYP51A1 (cytochrome P450 family 51 subfamily A member 1)
- XPNPEP2 (X-prolyl aminopeptidase 2)
- ARID4B (AT-rich interaction domain 4B)
- APBA1 (amyloid beta precursor protein binding family A member 1)
- ATG9A (autophagy related 9A)
- SGCB (sarcoglycan beta)
- RAI14 (retinoic acid induced 14)
- CCHCR1 (coiled-coil alpha-helical rod protein 1)
- GRM5 (glutamate metabotropic receptor 5)
- SIRT3 (sirtuin 3)
- DOCK6 (dedicator of cytokinesis 6)
- MCM3 (minichromosome maintenance complex component 3)
- OSGIN1 (oxidative stress induced growth inhibitor 1)
- CREB3L1 (cAMP responsive element binding protein 3 like 1)
- UTP14A (UTP14A small subunit processome component)
- NR3C1 (nuclear receptor subfamily 3 group C member 1)
- HTR5A (5-hydroxytryptamine receptor 5A)
- HDC (histidine decarboxylase)
- ATP8A1 (ATPase phospholipid transporting 8A1)
- WSB2 (WD repeat and SOCS box containing 2)
- EGOT (eosinophil granule ontogeny transcript)
- TFDP1 (transcription factor Dp-1)
- TDRD3 (tudor domain containing 3)
- ATP5MJ (ATP synthase membrane subunit j)
- NPDC1 (neural proliferation, differentiation and control 1)
- JPT2 (Jupiter microtubule associated homolog 2)

Down-regulated or lower (48):
- ACSBG1 (acyl-CoA synthetase bubblegum family member 1)
- ADAMTS2 (ADAM metallopeptidase with thrombospondin type 1 motif 2)
- AGRN (agrin)
- AHCYL2 (adenosylhomocysteinase like 2)
- AKAP13 (A-kinase anchoring protein 13)
- AP3S2 (adaptor related protein complex 3 subunit sigma 2)
- ARFGAP1 (ARF GTPase activating protein 1)
- ATP9A (ATPase phospholipid transporting 9A)
- BAMBI (BMP and activin membrane bound inhibitor)
- BDKRB2 (bradykinin receptor B2)
- BICD2 (BICD cargo adaptor 2)
- CASP6 (caspase 6)
- CCND2 (cyclin D2)
- CD8B (CD8 subunit beta)
- CDH3 (cadherin 3)
- CDKL3 (cyclin dependent kinase like 3)
- CENPN (centromere protein N)
- CRB1 (crumbs cell polarity complex component 1)
- DLGAP2 (DLG associated protein 2)
- DNAJB2 (DnaJ heat shock protein family (Hsp40) member B2)
- DNASE2 (deoxyribonuclease 2, lysosomal)
- FOXO3 (forkhead box O3)
- IFT122 (intraflagellar transport 122)
- INF2 (inverted formin 2)
- INHBE (inhibin subunit beta E)
- JAG2 (jagged canonical Notch ligand 2)
- KIF22 (kinesin family member 22)
- LILRB3 (leukocyte immunoglobulin like receptor B3)
- MOG (myelin oligodendrocyte glycoprotein)
- MVB12B (multivesicular body subunit 12B)
- MYLK (myosin light chain kinase)
- NFIB (nuclear factor I B)
- NPAS2 (neuronal PAS domain protein 2)
- NR4A2 (nuclear receptor subfamily 4 group A member 2)
- NUBP2 (NUBP iron-sulfur cluster assembly factor 2, cytosolic)
- P2RY13 (purinergic receptor P2Y13)
- PLXNB2 (plexin B2)
- POU4F3 (POU class 4 homeobox 3)
- PRDM2 (PR/SET domain 2)
- PTMA (prothymosin alpha)
- PWP1 (PWP1 homolog, endonuclein)
- RASA1 (RAS p21 protein activator 1)
- RELB (RELB proto-oncogene, NF-kB subunit)
- SEC63 (SEC63 protein translocation regulator)
- TAF6 (TATA-box binding protein associated factor 6)
- XK (X-linked Kx blood group antigen, Kell and VPS13A binding protein)
- ZNF355P (zinc finger protein 355, pseudogene)
- ZNF395 (zinc finger protein 395)
